Organism: Homo sapiens
Source: Harmonizome dataset Tahoe Therapeutics Tahoe 100M Perturbation Atlas
Set type: drug perturbation
Association: gene-drug perturbation associations by differential expression of gene following drug perturbation
Measurement: gene expression by RNA-seq

Increased expression (100):
EEF2, HSP90AB1, EZR, SPTBN1, KRT18, LMO7, PTMA, ANXA1, ATP1B1, VEGFA, GOLGA4, FTH1, SLC12A2, EIF1, AFF1, TPT1, FOS, PPP1R15A, DSCAM, EIF4A2, EMP1, TTC3, TNFRSF21, P4HA1, AHNAK,
EIF3A, KDM3A, EXT1, DDIT4, PIGR, DSPP, LMNA, TAF1D, MBNL2, RNF145, HNRNPA1, HNRNPU, HSPA8, APP, TNFRSF10B, ZFAND3, GFPT1, BRD2, ATXN1, TMSB4X, IARS1, PRRC2C, TES, RPL11, CANX,
LOC102724023, ATF3, RORA, EREG, YWHAZ, ARIH1, FOSB, ANKRD17, DNAJA1, WAC, CTNNB1, HDLBP, ATP1A4, LOC112694756, TPD52, NEDD9, TXNRD1, PER2, NPM1, MUC13, CALM2, ANKRD11, RPL13A, SQSTM1, FBXO32,
RBM39, KMT2C, ERRFI1, ETS2, SLC38A2, SMARCA5, MDM2, RPS4X, BHLHE40, SFTPA2, RRBP1, TXNIP, COG5, RSRC2, YTHDC1, CSDE1, KITLG, RPL19, RAB1A, NCKAP1, YBX1, RPS12, ATP2B1, RPS2, YWHAE

Decreased expression (100):
HSP90B1, CEMIP, GAPDH, TNS4, NPSR1, PRSS3, GPRC5A, RNF43, PHLDA1, NALF1, SERPINB1, VCL, NDRG1, GMDS, ONECUT3, FERMT1, PPARG, SLCO1B3, GPHN, ANXA2, ITGB4, LGALS4, S100A6, MUC5AC, TMSB10,
ANTXR2, SAMD5, CALB1, VDR, PLAUR, TMEM45B, AGR2, SEMA4B, LRCH1, RPL35A, MAML2, CADPS, ABHD2, PKP2, KLF3, FLNB, FOSL1, RPLP1, FHIT, KRT19, SH3D19, JUP, S100A10, SLC20A1, TPM4,
NOSTRIN, CD46, ITGB1, MYO1D, TFF3, ARHGAP32, CD55, ABHD17C, EHBP1, ITGA2, MUC17, SHB, GRIN2B, CYP3A5, FHL2, INSIG1, PTEN, ITPR2, RAD51B, SEL1L, PTBP3, DNAJC15, HMGCS1, PCDHB16, IBTK,
POTEF, PLEK2, DIP2B, IGFL2, EGR1, TJP2, GREB1L, PALLD, CEACAM5, ANXA3, F3, BCL2L1, SLC2A1, FRMD3, SLC35A3, ACSL5, ZNF518A, PHGR1, PERP, RPL23, ITGB5, ACTN4, UBA6, RPS19, SNTB1

Gene list: Tirabrutinib (hydrochloride)_LS 180
Tirabrutinib (hydrochloride) perturbation in LS 180 cell line (Tahoe Therapeutics)
